Organism: Homo sapiens
Source: Enrichr library LINCS L1000 Chem Pert Consensus Sigs
Set type: genes differentially expressed after treatment with a drug or compound
Resource: https://maayanlab.cloud/sigcom-lincs/#/Download

Up-regulated or higher (245):
CLIC1, LMAN2, SLC1A5, RNASET2, CPVL, JPT2, CMTM6, ADM, RPN2, PDIA6, SARAF, NR2F2, ZDHHC4, MYCL, ZNF652, LGALS2, ELOVL6, ATRAID, ID3, USP1, ZNF586, LIPA, TNFRSF11B, NUSAP1, PGAM1,
FAF2, ITGAE, STC2, SLCO1B3, GJA1, SLC15A2, GINS2, PON2, GINS3, BRCA1, MAP3K5, EBP, MCM6, PDIA3, SLC16A1, VEGFA, LRRC59, HMGN5, ADGRG2, TNFRSF21, DMTF1, RNF167, DDIT4, EXO1, VTCN1,
G6PC3, STEAP1, PRCP, SMCO4, SMAGP, S100P, PACSIN2, POLE2, FPGS, TSC22D3, ID2, PAN2, MLF1, GUSB, KDELR3, USP13, VCAM1, CD320, ZNF589, NR2F1, USP7, GGH, PLK1, KDM5D, SLC35B1,
EIF1AY, SUV39H1, FBXO9, CBS, COL11A1, METRN, SDF2L1, MANF, PSAT1, P4HB, CHIT1, LAPTM4A, IRAK3, CDH2, PTN, DYNLT3, ADH5, ERP29, LZTFL1, PERP, MTHFD2, NOTCH2NLA, SH3TC1, CBR3, ADGRE5,
PTPN13, HMGCS2, TMEM158, CXCR4, FANCL, USP18, LTF, SLC1A1, DERA, ARMCX6, RNASEH2A, PYCR1, SIRT3, TWF2, EIF4EBP1, SRD5A1, HMGB2, SEC11A, CD99, GAL, TMED9, MCM2, TMEM106C, TCTN1, ABI2,
CKAP4, SERPINA1, SLC3A2, FOXG1, ASNS, PHGDH, TSPAN8, CD1C, AKR1C1, TM9SF2, RFC4, ENPP1, CADM1, MAGED1, SLC25A14, YIF1A, GABRP, MPZL1, NOTCH2, SNRPD3, IGF2BP3, BCAP31, RRM2, ACP2, NKX3-1,
SELL, PPM1H, E2F2, UNG, SNX7, RFC2, COL2A1, NTRK2, TMPO, FKBP11, HACD3, FRZB, SELE, TMEM214, PTTG1IP, CSGALNACT1, FZD2, PRKCH, CLU, AQP3, TMCO1, RPS4Y1, AGR2, GPM6B, ABHD6,
RPN1, SLC7A11, XBP1, ID1, RCN1, PRR15L, SCML1, MCUR1, DCTD, LTBP1, ARL6IP1, EPHX1, SRPRB, PPIB, NPY, SLC1A4, NUDT1, TENM3, BIRC5, STIMATE, MEIS2, BSG, HMOX1, IFI44L, UNC119B,
DNASE2, RAD51C, FOXC1, PRIM1, CHI3L2, XPOT, CRELD2, ALG5, NUCB2, SORBS2, ICAM3, REEP5, PIK3C2B, ALCAM, BAD, CYB561, DHFR, DLGAP5, MOXD1, KIF20A, PLBD1, TMX1, GSTM2, CEACAM5, ATF4,
COMT, WNT5A, TMEM109, KDELR2, PRDX4, CD1E, ZFP36L2, PLEKHM1, OLFM1, ITGB1BP1, MAN1A2, GUCY1A1, TECR, TGFBI, RDH14, DLK1, SLC7A5, SMAD1, NAA50, MCM5

Down-regulated or lower (239):
A2M, ABCA8, ABL1, ACSL1, ACSM3, ACTA2, ADAM28, ADGRL2, ADIRF, AKAP12, ALDH1A3, ANGPTL2, ANPEP, ANXA3, AOX1, APOE, ARFGEF1, ARHGAP29, ARHGEF3, ASCC3, ASS1, ATP8B4, AXL, AZGP1, BACH2,
BMP4, C1S, C3, CAB39, CAMK2N1, CAST, CAV2, CCND1, CCNG1, CD163, CDC25B, CDKN1A, CEACAM1, CELF2, CFB, CHGB, CHP1, CLNS1A, CNDP2, CNN3, COL15A1, COL9A3, COTL1, CRK, CSRP1,
CXCL1, CXCL10, CYFIP2, DEFB1, DNAJC6, DOCK9, DUSP10, DUSP5, DYNC1H1, EDN1, ENC1, ENPP2, EOGT, EPB41L3, ERAP2, ERBB2, F13A1, FAM107A, FBLN2, FCGR2A, FEZ1, FGF9, FILIP1L, FKBP4, FLRT3,
FOS, FOXJ3, FOXO1, G0S2, GAB2, GADD45A, GALC, GAS6, GATM, GDF15, GLRX, GRB7, GSN, HOMER2, HP, HPGDS, IARS2, IDI1, IER3, IFI27, IGFBP4, IGFBP5, IKZF1, INSM1, IRF4,
ISYNA1, ITIH5, ITPK1, ITPR3, JMJD6, JUP, KIAA0040, KLHL24, KLK6, KRT17, KRT19, LAMA2, LGALS1, LIMA1, LOXL1, LPXN, LSM5, LXN, LYN, MACF1, MAF, MAN2A1, MAOA, MAPKAPK2, MCAM,
MCF2L, MFAP5, MGAM, MGLL, MGP, MGST3, MICAL2, MKNK1, MMP2, MOAP1, MS4A4A, MT1E, MT1H, MT1HL1, MT1X, MT2A, MTUS1, NEUROD1, NPDC1, NRIP3, NRXN3, NSG1, NXN, PALLD, PALMD,
PCK1, PDZD2, PFDN2, PGF, PHYH, PLA1A, PLAT, PLK2, PLTP, PNKP, PNMA8A, POLB, POLR1D, POSTN, POU2AF1, PPP1R13B, PTGIS, PTHLH, PTP4A1, PTPRN2, PTX3, PVALB, QSOX1, RASSF2, RCAN2,
RFK, RGCC, RGS5, RHOBTB3, RNASE1, RND3, RPS27L, RSF1, S100A10, S100A14, S100A2, S100A4, S100A6, SAMSN1, SDC4, SEMA3B, SERPINA3, SERPINB2, SERPINB9, SERPING1, SERPINI1, SESN1, SFRP1, SLC19A2, SLC24A3,
SLC25A4, SLC3A1, SNAP25, SNRPD2, SOCS1, SPARCL1, SPTBN1, ST6GAL1, STAP1, STAR, STAT1, STK39, SUPV3L1, SWAP70, SYNE2, TAGLN, TCFL5, TERT, TF, TGFA, TGFBR2, TGM2, THBS1, TMEM176B, TMEM204,
TOR4A, TRIB2, TRIM22, TRIM8, TUFT1, TYRP1, UCP2, VAMP2, VAMP8, VCL, VDR, VWF, ZIC1, ZMAT3

Gene set: 949
